# BRD-K49865102_PD-0325901_MCF7_24_h_1.11_um

Organism: Homo sapiens
Source: Harmonizome dataset LINCS L1000 CMAP Signatures of Differentially Expressed Genes for Small Molecules
Set type: small molecule perturbation
Association: gene-small molecule associations by differential expression of gene following small molecule perturbation
Measurement: gene expression by L1000 assay

Increased expression (147):
1060P11.3 ABLIM1 ACKR3 ACTG2 ADAMTS1 AK1 ALDOC AMDHD2 APPBP2 ASS1 BAMBI BIRC2 CADM1 CAPN1 CASP4 CCL19 CD69 CDK2AP1 CHN1 CHPT1 CLEC2B COL15A1 COPS7A CSTA CXCL14
CYFIP2 CYP1B1 DDIT4 DEPP1 DEPTOR DIO1 DLK1 DNAJB2 DPP4 DRAM1 DSP DUSP10 ECI2 EEIG1 EGFL6 ELF5 EPHA3 ESR1 FOLR1 FXYD2 GABRP GDF15 GOLGA8A GPER1 GSTA4
GULP1 H2BC12 HEBP1 HLA-DQA1 HLA-DRA HOXA5 HOXC6 HPGD HS3ST1 IFI27 IGFBP5 IKBKE INPP1 KAT6B KCTD12 KRT14 KRT15 KYNU LOC100129361 LOC100505650 LPCAT1 LRIG1 LTBP3 LTF LYZ
MEF2C MGP MME MMP7 MPPED2 MTSS1 MTUS1 MUC1 MX1 MYB NDRG1 NEDD4L NELL2 OBSL1 OSR2 PBX1 PDCD4 PIK3R1 PIK3R3 PLA1A PLEKHA5 PLEKHB1 PLK2 POSTN PRAME
PRKCD PROM1 PRR7 RAB29 RABGAP1L RETREG1 RFX5 RHOB RNASE1 S100A4 SCARB1 SCD SCGB1A1 SEPTIN9 SERPINA3 SFRP1 SLC47A1 SLC6A8 SMNDC1 SOCS2 SPON2 SQSTM1 SRPX STAR STC1
STXBP1 TACSTD2 TBC1D9 TFAP2A TFPI TFPI2 TMT1A TNFSF10 TNNC1 TOX TPM2 TRIM2 TRIM22 TSPYL4 TSPYL5 TTN TXNIP TYMS VDAC1 VTCN1 WFDC2 ZMYM2

Decreased expression (173):
SCG5, PXMP2, SFN, FLRT2, ANGPT1, PRSS23, TDP2, FST, HBEGF, LIF, MAGEA3, SRSF7, PLEK2, LRRC15, INAVA, PRSS3, HAL, ALDH2, ITGB5, NUP85, HMGCS2, MT1M, CHI3L1, SPARC, RGCC,
DNAJB6, FABP5, DMTF1, TCF7L2, RIN2, CXCL13, CFD, EGR1, SRC, KLK10, LOXL1, CD52, CHN2, BMP2, GPX3, TM4SF1, DUSP4, MCM7, ASPN, GBP1, SPRED2, BPHL, KCNMA1, AZGP1, CHIC2,
DPYD, PYGL, ODC1, SLC12A2, MAPKAPK5, ZFP36L1, TUBB2A, ID1, AKR1B10, AKR7A2, LPAR6, CCND2, INPP4B, NXN, FN1, CCN1, ATP8B1, MAP7, SLC16A1, PIP, SRM, MREG, ZNF430, NETO2, ETS2,
F3, UGDH, GPX2, COL10A1, MSMB, ITGBL1, NFKBIE, SPP1, SMYD3, TUBA4A, DKK1, SLC7A8, MINDY1, EIF5A, HMGB3, GOLM1, NBL1, TUBB2B, TIMP3, AKR7A3, CD36, PRSS2, LPAR1, FBXL12, ANXA1,
CDC20, CHST15, NLRP2, COL6A1, TIAM1, FSTL1, PPARG, HAUS2, LAMB1, CAVIN1, CDA, TFF1, HSBP1, VGLL4, TSPAN8, GPM6B, TNS3, PTX3, CDH11, MFAP5, TCERG1, SPRY1, PLCXD1, KRT20, MLPH,
ADGRG2, MMP12, MXRA5, FIS1, SOX9, DKK3, MRTO4, ALDH1A3, LEF1, CD9, F2RL1, FOSL1, INHBA, EIF1AX, EGR3, UBE2C, NNMT, NIBAN1, NID2, ADORA2B, THBS2, CTNND1, ITM2A, ENO1, RPS21,
CD200, PKN2, SLCO4A1, DSE, ADIRF, COMP, UCHL3, EGR2, EIF4A1, S100P, GJA1, LMCD1, MARCKS, SKP1, CLC, MAFB, PDGFC, COTL1, TMEM158, ID4, MN1, PBX3, CREG1
